Organism: Homo sapiens
Source: Enrichr library LINCS L1000 Chem Pert
Set type: genes differentially expressed after treatment with a drug or compound
Resource: https://clue.io/

Up-regulated or higher (67):
ZNF329, PRDM10, DNMT1, BRD3OS, GRB7, ABI2, DNAI2, CLCNKB, DICER1, COPS8, KCNMA1, HAVCR1, DHDDS, ELK4, CCL5, APBB2, AASS, CAPN10, NOTCH2, ARID4B, PRDM16, MARS1, COPS7B, IL27RA, GABRA6,
HUNK, TAF6, LOC100508797, ZNF492, TAF4, ANXA2P1, FSD1, ABR, PPP2R5B, EHMT1, RB1, IL16, ARHGEF3, DTNA, NR4A3, NPAS2, NCAPD2, PHKA1, TANK, XK, SFRP1, NPM1, NRG1, WASHC3, MICALL1,
PARD3, PIP4K2C, KCNQ2, ATP6V1E1, FGA, JMJD7, KERA, IMPDH1, TAX1BP1, ADAM22, MSX1, LHCGR, PPP2R3B, AP3S2, CCHCR1, ITGA2, ITGA2B

Down-regulated or lower (33):
ACSBG1, ACVRL1, AKTIP, ANKRD12, ARL2BP, ATF7IP, B9D2, BABAM2, BACE1, BAHCC1, BAX, CACNB1, CD164, CD81, CENPM, CETN3, CIB2, CREB1, DDX23, DOCK6, F11R, FAM50A, FASTKD2, GHITM, ICAM1,
IGFBP1, MAP2K7, PLXNA1, SIKE1, SLC27A3, SLC2A6, UGDH, WDR26

Gene set: CPC019 HCC515 6H-BRD-K14636731-10.0
